Organism: Homo sapiens
Source: Harmonizome dataset LINCS L1000 CMAP Chemical Perturbation Consensus Signatures
Set type: small molecule perturbation
Association: gene-small molecule associations by differential expression of gene following small molecule perturbation
Measurement: gene expression by L1000 assay

Increased expression (3):
- MAGEC1 (MAGE family member C1)
- SMIM2 (small integral membrane protein 2)
- POPDC3 (popeye domain cAMP effector 3)

Decreased expression (4):
- DNAJA3 (DnaJ heat shock protein family (Hsp40) member A3)
- BAD (BCL2 associated agonist of cell death)
- UBQLN2 (ubiquilin 2)
- PKN2 (protein kinase N2)

Gene set: pivampicillin
